Organism: Mus musculus
Source: Enrichr library RNAseq Automatic GEO Signatures Mouse
Set type: genes differentially expressed between conditions of a GEO RNA-seq study

Up-regulated or higher (250):
1700013H16Rik, Abcc1, Ablim1, AC152063.15, Acss1, Actn3, Adamts9, Adcy1, Adcy3, Aim2, Akt3, Ankrd44, Anxa5, App, Por, Armcx2, Asah1, Asnsd1, Atp1b1, Atp1b2, AU022751, Baz2b, BC067074, Bmerb1, Btg1,
CAAA01147332.1, Cachd1, Camk2n1, Castor2, Ccdc136, Ccdc141, Ccnd2, Ccni, Cd24a, Cd47, Cd9, Cdk5r2, Cdkn2a, Ceacam1, Cited2, Cldn4, Clk1, Cox6b2, Cpe, Cpt1a, Csn3, Ct55, Cyp26a1, Dazl, Ddc,
Ddx3y, Depdc1a, Dhrs3, Dock10, Dpp4, Dpysl3, Dsp, Dusp9, Efnb1, Egln3, Eif1ad6, Eif1ad7, Eif2s3y, Eif4a2, Elf3, Elovl7, Emp1, Epb41l3, Epcam, Epha2, Erbin, Ercc5, Evl, Fam171b, Ffar3,
Fhod3, Fignl2, Fn1, Fstl1, Fzd4, Gabarapl1, Gas1, Gfpt2, Gls, Gm8038, Gprc5b, Grn, Gulp1, H1f0, H1f10, Hhip, Hmgn3, Hmgn5, Hoxa1, Hoxa3, Hoxa5, Hoxa7, Hoxb8, Hoxb9, Hoxc4,
Id1, Id2, Ifitm1, Igsf3, Igsf8, Insig1, Insr, Islr2, Itpr1, Elk3, Kctd18, Kit, Lamp2, Laptm4b, Lpcat3, Lrp5, Ly75, Macroh2a1, Man2a1, Map2k6, Map4k4, Marcks, Mcf2, Meis2, Mest,
Mgat4a, Mllt3, Mmp11, Mob4, Mpzl1, Mras, Mrc2, Msi1, Mt1, Mt2, Mt3, Mta1, Psap, Mtch1, Myo1b, Myo1e, Myo6, Naga, Ndrg2, Nemp2, Nfatc4, Nipal3, Nnat, Nnt, Nsmaf, Oga,
Id3, Orc2, Pbx1, Pcyt1b, Pdpn, Peg3, Pgam2, Pgap1, Pgbd5, Pik3r1, Pimreg, Plagl1, Plekhb2, Plod2, Pls3, Plxna2, Pml, Pramel13, Prpf40b, Ptch1, Ptgr1, Ptgr3, Ptms, Pttg1, Pygb,
Rab15, Rab31, Rap1gds1, Rec8, Rgma, Rhob, Rnf13, Rnf130, Robo1, Rpl31-ps8, Sall2, Satb1, Scd2, Selenop, Sema5b, Serinc5, Serpinh1, Sfrp1, Sfrp5, Sgo2a, Sh3bgrl, Slc12a6, Slc1a4, Slc2a3, Slc4a7,
Snhg11, Snx18, Sohlh2, Sorl1, Sos2, Sox11, Sox3, Sox4, Spsb1, Srebf1, Stox2, Stra6, Stra8, Syne2, Tamalin, Tcf4, Tchh, Tecr, Tek, Tenm3, Tex19.1, Tgfbi, Tll1, TMEM28, Tmem72,
Tmem94, Tmx4, Tpp2, Tshz1, Tspan7, Ttc21b, Tub, Tuba3a, Tuba3b, Txnip, Uba1y, Unc50, Uty, Vax2, Wls, Wnt10b, Xlr, Xlr3a, Xlr3b, Xlr3c, Zfp703, Zscan4c, Zscan4d, Zscan4f

Down-regulated or lower (250):
1810010H24Rik 6030458C11Rik 9330159F19Rik Actn4 Adap1 Adprh Aebp2 Aen Aire Ak2 Apex1 Apom Arfgef2 Arl14epl Ass1 Aurka Avpi1 Bckdha Bex1 Bms1 Bop1 C1qbp Ca4 Cacybp Ccnd3
Ccne1 Ccng1 Cdc20 Cdc6 Cdkn1c Chchd4 Cited4 Ckb Cnn2 Cntfr Cripto Cse1l Cstb Cstf1 Ctbp2 Ctnnal1 Cyp2b23 Ddx21 Ddx27 Dhx16 Dis3 Dmtn Dnajc2 Dnmt3a Dnmt3b
Dnmt3l Dnttip2 Dppa2 Drosha Dtymk Eef1d Ehmt2 Eif1a Eif2b5 Eif3c Elac2 Enc1 Enox1 Eras Etf1 Etnk2 Etv1 Etv4 Exoc3l F2r Fam25a Fbp2 Fbxo2 Folr1 Foxp4
G3bp2 Gadd45a Gbx2 Gja1 Gm14296 Gm17131 GM21962 Gm45038 Gnas Gnl3 Golph3 Gpatch4 Gpx1 Gtf2h1 Gys1 Hk2 Hmces Hnrnpu Hsp90aa1 Hspa1b Hspa9 Hsph1 Igdcc3 Igf2 Imp4
Inhbb Ino80e Rif1 Ipo5 Itga3 Jmjd1c Kdm2b Klhl13 L1td1 Lasp1 Lgals1 Lin28a Lrrc59 Luc7l Lyar Manba Mcrip2 Mettl16 Mindy1 Mkrn1 Mllt6 Mmp9 Mocs3 Mpc1 Mrpl37
Mrps7 Mtcl3 Mybbp1a Mybl2 Mylpf Myo1f Ncoa3 Nefh Nek2 Ngdn Nherf1 Nhp2 Nifk Nle1 Noc2l Noc4l Noct Myc Nolc1 Nop58 Nopchap1 Npm1 Nr0b1 Nsun2 Nt5e
Nucleolin Nufip2 Nup62cl Oxnad1 Pa2g4 Parvb Pdgfa Pdha1 Phlda1 Phlda2 Pinx1 Plcd1 Plekhg5 Plvap Pno1 Pnp Polr2e Ppan Ppid Ppp1r18 Prelid3b Prkag1 Psors1c2 Ptgis Ptpn1
Pwp2 Qtrt1 Rabggtb Rae1 Ranbp1 Rapgef3 Rarg Rars1 Rbm19 Rbm38 Rbpj Rcor2 Reep6 Rhox5 Rinl Rpl27 Rrp9 Rtf2 Ruvbl1 Cabp1 Sall4 Sdc4 Tdh Sesn2 Set
Setd1b Sf3b4 Sfn Sfpq Shc1 Slc25a4 Slc39a14 Slc7a7 Smarcad1 Smpd4 Snu13 Spry2 Spry4 Srm Srrt Styxl2 Sub1 Sulf2 Sys1 Tbl3 Tcea3 Tcf7l1 Tcof1 Tle6 Tns3
Trim28 Trmt1 Trp53 Ubap1l Ube2c Ube2v1 Ubxn1 Uchl3 Utf1 Utp20 Utp4 Vapb Wars1 Wdr43 Wdr74 Zcwpw1 Zfas1 Zfp296 Zfp36l1 Zfp428 Zfp462 Zfp532 Zfp622 Zfp64 Znrd2

Gene list: Ra-Induced Orchestrating Adjacent Hoxa GSE154495 1
Study: GSE154495
